# Pyridoxine_MIA PaCa-2

Organism: Homo sapiens
Source: Harmonizome dataset Tahoe Therapeutics Tahoe 100M Perturbation Atlas
Set type: drug perturbation
Association: gene-drug perturbation associations by differential expression of gene following drug perturbation
Measurement: gene expression by RNA-seq

Pyridoxine perturbation in MIA PaCa-2 cell line (Tahoe Therapeutics)

Increased expression (100):
- NFAT5 (nuclear factor of activated T cells 5)
- GBE1 (1,4-alpha-glucan branching enzyme 1)
- TSC22D1 (TSC22 domain family member 1)
- ERRFI1 (ERBB receptor feedback inhibitor 1)
- DST (dystonin)
- IMMP2L (inner mitochondrial membrane peptidase subunit 2)
- CSMD3 (CUB and Sushi multiple domains 3)
- IL1RAPL1 (interleukin 1 receptor accessory protein like 1)
- GAPDH (glyceraldehyde-3-phosphate dehydrogenase)
- TXNIP (thioredoxin interacting protein)
- AHNAK (AHNAK nucleoprotein)
- EREG (epiregulin)
- ZDHHC14 (zDHHC palmitoyltransferase 14)
- CD44 (CD44 molecule (IN blood group))
- PRELID2 (PRELI domain containing 2)
- MYOF (myoferlin)
- TP63 (tumor protein p63)
- SDK1 (sidekick cell adhesion molecule 1)
- CADM2 (cell adhesion molecule 2)
- KCNMA1 (potassium calcium-activated channel subfamily M alpha 1)
- BNIP3L (BCL2 interacting protein 3 like)
- RASSF8 (Ras association domain family member 8)
- SOD2 (superoxide dismutase 2)
- SQSTM1 (sequestosome 1)
- EHBP1 (EH domain binding protein 1)
- EPHA4 (EPH receptor A4)
- ERO1A (endoplasmic reticulum oxidoreductase 1 alpha)
- KDM4C (lysine demethylase 4C)
- MBNL2 (muscleblind like splicing regulator 2)
- SERPINE1 (serpin family E member 1)
- FTH1 (ferritin heavy chain 1)
- ENO1 (enolase 1)
- LRRC49 (leucine rich repeat containing 49)
- ERC1 (ELKS/RAB6-interacting/CAST family member 1)
- TTC3 (tetratricopeptide repeat domain 3)
- GNGT1 (G protein subunit gamma transducin 1)
- PIAS2 (protein inhibitor of activated STAT 2)
- BIRC3 (baculoviral IAP repeat containing 3)
- P4HA1 (prolyl 4-hydroxylase subunit alpha 1)
- HDAC9 (histone deacetylase 9)
- RUNX1 (RUNX family transcription factor 1)
- N4BP2L2 (NEDD4 binding protein 2 like 2)
- SERPINA3 (serpin family A member 3)
- RAP2B (RAP2B, member of RAS oncogene family)
- EGFR (epidermal growth factor receptor)
- HERC4 (HECT and RLD domain containing E3 ubiquitin protein ligase 4)
- EFNA5 (ephrin A5)
- DOCK11 (dedicator of cytokinesis 11)
- FNIP1 (folliculin interacting protein 1)
- PLIN2 (perilipin 2)
- PDE10A (phosphodiesterase 10A)
- TNS3 (tensin 3)
- SLK (STE20 like kinase)
- JAK1 (Janus kinase 1)
- FMNL2 (formin like 2)
- TMSB4X (thymosin beta 4 X-linked)
- ARHGEF3 (Rho guanine nucleotide exchange factor 3)
- VCL (vinculin)
- ENO2 (enolase 2)
- ZCCHC7 (zinc finger CCHC-type containing 7)
- CDK19 (cyclin dependent kinase 19)
- ACAP2 (ArfGAP with coiled-coil, ankyrin repeat and PH domains 2)
- MINDY2 (MINDY lysine 48 deubiquitinase 2)
- SLC38A2 (solute carrier family 38 member 2)
- SEMA3A (semaphorin 3A)
- MYO9A (myosin IXA)
- ESYT2 (extended synaptotagmin 2)
- ARL4C (ARF like GTPase 4C)
- SCGB1D1 (secretoglobin family 1D member 1)
- VPS35 (VPS35 retromer complex component)
- DNER (delta/notch like EGF repeat containing)
- DIP2C (DIP2 acetate--CoA ligase C (putative))
- GPRC5A (G protein-coupled receptor class C group 5 member A)
- PTTG1IP (PTTG1 interacting protein)
- HLA-B (major histocompatibility complex, class I, B)
- B2M (beta-2-microglobulin)
- MCTP1 (multiple C2 and transmembrane domain containing 1)
- AEBP2 (AE binding protein 2)
- WFDC10B (WAP four-disulfide core domain 10B)
- MT1E (metallothionein 1E)
- SLC4A7 (solute carrier family 4 member 7)
- VIM (vimentin)
- INPP4B (inositol polyphosphate-4-phosphatase type II B)
- DENND1A (DENN domain containing 1A)
- PATJ (PATJ crumbs cell polarity complex component)
- ITGB3BP (integrin subunit beta 3 binding protein)
- WARS1 (tryptophanyl-tRNA synthetase 1)
- PHLDA1 (pleckstrin homology like domain family A member 1)
- ZKSCAN1 (zinc finger with KRAB and SCAN domains 1)
- RPS12 (ribosomal protein S12)
- OSBPL8 (oxysterol binding protein like 8)
- GNPDA1 (glucosamine-6-phosphate deaminase 1)
- MACF1 (microtubule actin crosslinking factor 1)
- SDC4 (syndecan 4)
- DOCK1 (dedicator of cytokinesis 1)
- AGAP1 (ArfGAP with GTPase domain, ankyrin repeat and PH domain 1)
- ZBTB1 (zinc finger and BTB domain containing 1)
- ZNF91 (zinc finger protein 91)
- UBC (ubiquitin C)
- NEK10 (NIMA related kinase 10)

Decreased expression (100):
HSP90AA1, EEF2, SMC4, CENPF, TXNRD1, RAI1, MKI67, TOP2A, HSP90B1, CEP170, PHLDB2, SMURF2, PRRC2C, RTN4, TRIP12, EZR, HSPA5, DIAPH3, PTPN12, COL5A2, HNRNPH1, ZFAND3, CKAP5, PRKDC, UAP1,
HNRNPA2B1, PUM2, NPM1, CALM2, SFPQ, IGF2BP2, ADGRG6, ECT2, TMEM41B, TPX2, TMSB10, ASPM, YBX1, RRM2, GARS1, POTEF, KHDRBS1, FUBP1, KPNA4, R3HDM1, EIF3A, TRA2B, FLNB, CELF1, RBM25,
CKAP2, ANLN, SLC20A1, ZEB1, KIF14, TBL1XR1, ARHGAP29, RPS8, WDR43, TPT1, RPL26, HNRNPA1, UBR5, B4GALT5, CENPE, ETNK1, ACTG1, CSNK1A1, PCBP2, MYO10, MIS18BP1, DDX5, FERMT1, RPL35A, ACTR2,
SEPTIN7, DYRK1A, NUP58, CUL1, DEK, UBE2D3, PPP2R2A, EP300, OSBPL3, LUC7L2, NOP58, PDE4D, LUC7L3, RBM27, TNFRSF10D, ZMYND8, PUM1, BRAF, RPS19, FAF1, ARL6IP1, RPS14, PRDX1, RASA2, CMSS1
